Set: MI-3
Species: Homo sapiens
Database: Enrichr library Proteomics Drug Atlas 2023
Set type: proteins whose abundance changes after treatment with a compound
Resource: https://www.nature.com/articles/s41587-022-01539-0

Up-regulated or higher (146):
INPP5J, UCHL5, MRPL18, UST, KSR1, ASNS, TUBE1, GRPEL2, AGPAT2, KDELR2, MICAL2, COQ2, SLC23A2, MCTP2, ABRAXAS1, DUSP4, SPRY4, LSM10, TRIM29, NIBAN1, MARCKS, ZFP36L1, SYT7, PAQR4, SETD6,
CELSR1, KLK6, RFTN1, KCNN4, UPP1, ARSD, SLC7A11, LRATD2, EML2, ECM1, SLC25A21, RPE, SDHAF4, GOT1, GALNT14, PHLDA2, CLDN3, EIF2S2, SYCP1, PLEK, ITPRIPL2, NR1D2, GDF15, RNF138, HECA,
TBC1D22B, GPSM1, GPT2, POP5, RHBDD1, ADCY10, MTF1, MAPKAP1, FAM13A, ATP2A1, PSPH, CCN2, UQCRQ, OGFOD3, R3HDM4, PCK2, ZCCHC3, DOP1B, PHGDH, ASS1, IGSF8, HINT3, LIN54, ENOX1, DNAH12,
CYP4F11, SLC11A2, ZNF740, MAN2A2, TIPIN, F13A1, BCKDHB, TNNI3K, TBPL2, CEBPB, SLC19A2, KLHL11, GON7, CRYL1, FN1, BRD10, MBP, TNS4, RPS6KB2, SLC1A4, MAP1B, PIGW, EIF6, ZNF22, LRRC46,
CHD6, SLFN5, PYGB, ABHD3, THSD4, SIDT2, MTERF1, LEPROTL1, CCPG1, RBM47, MINDY4, SESN2, TMEM231, GARS1, USP48, ZCCHC14, RAMAC, PSAT1, SLC25A46, SLC12A4, CDCA7, TOP1MT, ARG2, ZDHHC6, NDOR1,
COMMD7, SERPINB8, CCDC88C, EPHA1, SYDE1, MATR3, SELENOH, SLC22A5, THEM6, CDK11A, ARHGEF2, PALB2, WNT10B, ONECUT2, SFXN5, MIF, HIVEP1, ARL6, LRRC8D, PYGM, TDG

Down-regulated or lower (149):
- MORF4L1 (mortality factor 4 like 1)
- CEP120 (centrosomal protein 120)
- NCOR1 (nuclear receptor corepressor 1)
- MDP1 (magnesium dependent phosphatase 1)
- ELOC (elongin C)
- MTRR (5-methyltetrahydrofolate-homocysteine methyltransferase reductase)
- DIXDC1 (DIX domain containing 1)
- CCNB2 (cyclin B2)
- CENPM (centromere protein M)
- SHCBP1 (SHC binding and spindle associated 1)
- CCHCR1 (coiled-coil alpha-helical rod protein 1)
- LYSMD3 (LysM domain containing 3)
- WASHC3 (WASH complex subunit 3)
- ALK (ALK receptor tyrosine kinase)
- TSTD1 (thiosulfate sulfurtransferase like domain containing 1)
- TAF3 (TATA-box binding protein associated factor 3)
- AAMDC (adipogenesis associated Mth938 domain containing)
- GNAI1 (G protein subunit alpha i1)
- CDK6 (cyclin dependent kinase 6)
- ATG4C (autophagy related 4C cysteine peptidase)
- SACK1D (scaffolding CK1 anchoring protein D)
- SPAG5 (sperm associated antigen 5)
- SMAD1 (SMAD family member 1)
- RETSAT (retinol saturase)
- PDP1 (pyruvate dehydrogenase phosphatase catalytic subunit 1)
- GMNN (geminin DNA replication inhibitor)
- THEMIS2 (thymocyte selection associated family member 2)
- ZNF827 (zinc finger protein 827)
- TRAFD1 (TRAF-type zinc finger domain containing 1)
- MDK (midkine)
- CAND2 (cullin associated and neddylation dissociated 2 (putative))
- DKK1 (dickkopf Wnt signaling pathway inhibitor 1)
- HIPK3 (homeodomain interacting protein kinase 3)
- HEXIM2 (HEXIM P-TEFb complex subunit 2)
- MRFAP1 (Morf4 family associated protein 1)
- GTSE1 (G2 and S-phase expressed 1)
- DLGAP5 (DLG associated protein 5)
- GNPTG (N-acetylglucosamine-1-phosphate transferase subunit gamma)
- ZDHHC20 (zDHHC palmitoyltransferase 20)
- SCD (stearoyl-CoA desaturase)
- ALKBH1 (alkB homolog 1, histone H2A dioxygenase)
- SH3PXD2A (SH3 and PX domains 2A)
- EIF5A2 (eukaryotic translation initiation factor 5A2)
- FASTKD3 (FASTK mitochondrial RNA regulator 3)
- SLC35A4 (solute carrier family 35 member A4)
- METTL17 (methyltransferase like 17)
- B2M (beta-2-microglobulin)
- NUTF2 (nuclear transport factor 2)
- KIF20A (kinesin family member 20A)
- PLK1 (polo like kinase 1)
- ANLN (anillin, actin binding protein)
- MYLK (myosin light chain kinase)
- SPPL3 (signal peptide peptidase like 3)
- CNKSR1 (connector enhancer of kinase suppressor of Ras 1)
- KANK2 (KN motif and ankyrin repeat domains 2)
- MPP1 (MAGUK p55 scaffold protein 1)
- ADGRF1 (adhesion G protein-coupled receptor F1)
- UHMK1 (U2AF homology motif kinase 1)
- ABHD18 (abhydrolase domain containing 18)
- FUBP1 (far upstream element binding protein 1)
- TCF7L2 (transcription factor 7 like 2)
- IREB2 (iron responsive element binding protein 2)
- ZBED2 (zinc finger BED-type containing 2)
- ZDHHC2 (zDHHC palmitoyltransferase 2)
- CKAP2L (cytoskeleton associated protein 2L)
- DNAL1 (dynein axonemal light chain 1)
- CCDC170 (coiled-coil domain containing 170)
- NFU1 (NFU1 iron-sulfur cluster scaffold)
- HIF1AN (hypoxia inducible factor 1 subunit alpha inhibitor)
- RAD51AP1 (RAD51 associated protein 1)
- UBE2B (ubiquitin conjugating enzyme E2 B)
- CPOX (coproporphyrinogen oxidase)
- CHURC1 (churchill domain containing 1)
- SNX11 (sorting nexin 11)
- PCBP4 (poly(rC) binding protein 4)
- SPRTN (SprT-like N-terminal domain)
- ALS2 (alsin Rho guanine nucleotide exchange factor ALS2)
- DLD (dihydrolipoamide dehydrogenase)
- AK6 (adenylate kinase 6)
- AURKB (aurora kinase B)
- ODC1 (ornithine decarboxylase 1)
- CERS4 (ceramide synthase 4)
- DOLPP1 (dolichyldiphosphatase 1)
- LIAS (lipoic acid synthetase)
- REV3L (REV3 like, DNA directed polymerase zeta catalytic subunit)
- CCNB1 (cyclin B1)
- CENPE (centromere protein E)
- UBAP1 (ubiquitin associated protein 1)
- MTFMT (mitochondrial methionyl-tRNA formyltransferase)
- MOCS1 (molybdenum cofactor synthesis 1)
- TSC22D1 (TSC22 domain family member 1)
- DCDC1 (doublecortin domain containing 1)
- IP6K1 (inositol hexakisphosphate kinase 1)
- PUDP (pseudouridine 5'-phosphatase)
- MEAK7 (MTOR associated protein MEAK7)
- DNAJB5 (DnaJ heat shock protein family (Hsp40) member B5)
- LDB1 (LIM domain binding 1)
- ALKBH8 (alkB homolog 8, tRNA methyltransferase)
- SPNS1 (SPNS lysolipid transporter 1, lysophospholipid)
- NRIP1 (nuclear receptor interacting protein 1)
- NACC2 (NACC family member 2)
- CYBA (cytochrome b-245 alpha chain)
- MAPKBP1 (mitogen-activated protein kinase binding protein 1)
- ASNSD1 (asparagine synthetase domain containing 1)
- NAAA (N-acylethanolamine acid amidase)
- TRAF4 (TNF receptor associated factor 4)
- RTL8C (retrotransposon Gag like 8C)
- AKT1S1 (AKT1 substrate 1)
- RDH10 (retinol dehydrogenase 10)
- GALNT5 (polypeptide N-acetylgalactosaminyltransferase 5)
- TOP2A (DNA topoisomerase II alpha)
- LRR1 (leucine rich repeat protein 1)
- CDCA2 (cell division cycle associated 2)
- CDCA3 (cell division cycle associated 3)
- FAIM (Fas apoptotic inhibitory molecule)
- MTUS1 (microtubule associated scaffold protein 1)
- HAUS7 (HAUS augmin like complex subunit 7)
- TTK (TTK protein kinase)
- LRRC20 (leucine rich repeat containing 20)
- TMEM97 (transmembrane protein 97)
- SPOP (speckle type BTB/POZ protein)
- KLHL23 (kelch like family member 23)
- FBXW5 (F-box and WD repeat domain containing 5)
- ELF3 (E74 like ETS transcription factor 3)
- STYX (serine/threonine/tyrosine interacting protein)
- DAPK1 (death associated protein kinase 1)
- SLC26A6 (solute carrier family 26 member 6)
- ARHGAP26 (Rho GTPase activating protein 26)
- KDM3A (lysine demethylase 3A)
- SNX16 (sorting nexin 16)
- TMEM40 (transmembrane protein 40)
- WDR37 (WD repeat domain 37)
- CENPI (centromere protein I)
- TRAF3 (TNF receptor associated factor 3)
- SSH2 (slingshot protein phosphatase 2)
- ZNF776 (zinc finger protein 776)
- SLC1A3 (solute carrier family 1 member 3)
- NARF (nuclear prelamin A recognition factor)
- PCLAF (PCNA clamp associated factor)
- CDC123 (cell division cycle 123)
- PIP4P2 (phosphatidylinositol-4,5-bisphosphate 4-phosphatase 2)
- KPNA2 (karyopherin subunit alpha 2)
- ALDH1A3 (aldehyde dehydrogenase 1 family member A3)
- FXN (frataxin)
- IFIT1 (interferon induced protein with tetratricopeptide repeats 1)
- RNASET2 (ribonuclease T2)
- DPP4 (dipeptidyl peptidase 4)
- PPME1 (protein phosphatase methylesterase 1)
- ANTKMT (adenine nucleotide translocase lysine methyltransferase)
